Organism: Homo sapiens
Source: Enrichr library LINCS L1000 Chem Pert
Set type: genes differentially expressed after treatment with a drug or compound
Resource: https://clue.io/

Up-regulated or higher (7):
CBFA2T2, CCNA2, CIZ1, GRM4, NOTCH1, TAF1D, WSB1

Down-regulated or lower (8):
- CDV3 (CDV3 homolog)
- EED (embryonic ectoderm development)
- PLXNA1 (plexin A1)
- ZMIZ1 (zinc finger MIZ-type containing 1)
- CD84 (CD84 molecule)
- EML3 (EMAP like 3)
- HNRNPH2 (heterogeneous nuclear ribonucleoprotein H2)
- KLHL21 (kelch like family member 21)

Gene set: CPC014 VCAP 6H-BRD-K52911425-10.0
